Gai2 Smoothened-Stimulated Mammary Proliferation GSE70210 1
Mus musculus, Enrichr library RNAseq Automatic GEO Signatures Mouse

Study: GSE70210
Set type: genes differentially expressed between conditions of a GEO RNA-seq study

Up-regulated or higher (250):
GM10718 Pik3r1 Hhip Sema3e Tenm2 Piwil2 Fst Smtn Entpd1 Tmem64 Ctsc Bcl11b Reln Mia Mylk Mpdz Flrt3 Ptpre Gas6 Lamc3 Dock9 Chl1 Mybph Frem2 Lipg
Lama1 Krt17 Col16a1 Cxcl14 Plxdc2 Zfp503 Pkp4 Tgfbr3 Gm7909 Gja1 Cdh3 Sorcs2 Fzd7 Lmod1 Adamts18 Sobp Etv5 Aff3 Tspan5 Ntrk3 Egfl6 Nrg1 Ctdspl Pappa Lratd2
Col9a3 Tfap2c Vwa2 Cdk18 Snx18 Npas3 Spock2 Iffo2 Gm34727 Lrp4 Cdh2 Dmd Fgf1 Pmepa1 Lama3 Sema6d Tet1 Atp1b3 LHFP Slc26a2 Zfp36l1 Nhsl1 Cacna1d Adrb2 Auts2
Srgap1 Bmp7 Id4 Lima1 Amotl1 Adamts1 Krt5 Akap19 Tub Nrcam Frmd6 Fzd1 Cacnb4 Col7a1 Gli2 Pclo Plekhb1 Prickle2 Gnai1 Chi3l1 Plce1 Arc Mme Krt14 Fryl
Fhod3 Map9 Igsf3 Ephb1 Angptl4 Steap4 Dipk2a Igfbp5 Cldn1 Chst9 Ndrg2 Dpysl3 Arl4c Tle1 Efnb2 Arl5b Vwa1 Slc16a7 Nr3c2 Tmem229a Rnf150 Pla2g7 Reep5 Paf1 Cttnbp2
Rasa3 Slco4a1 Acsm2 Cldnd1 Atxn1 Col17a1 Rbpms Lamb3 Rap2a Maob Cpne8 Magi1 Adgra3 Trp63 Spaca6 Prss12 Slc39a14 Nectin3 Prdm1 Sema3c Lgr6 Tspan2 Trim29 Sez6l Acvr2a
Ptprm Pdk4 Clstn1 Tenm4 Dll1 Egr2 Nr4a2 Scnn1g Lgr5 Timp3 Mkx Col6a4 Fbxo32 Ecrg4 Tnik Sema6a Sorbs1 Tshz2 Luzp2 Pgf Dsg3 Slc38a2 Ext1 Perp Adgrg2
Add3 Ackr4 Fat2 Rerg Hexim1 Adamts17 Slc39a8 Myh11 Kank4 Cadm1 Col9a2 Dsc3 Boc Col27a1 Ptpn14 Itgb8 Cd44 Scn7a Col4a6 Palmd Tpm2 Ptch1 Irs2 Dclk1 Slc7a5
Rasgef1b Net1 Epha7 Cacna2d1 Nectin1 Kirrel3 Lrig1 Fbln7 Flna Apoe Serpinb5 Plcl1 Nckap5l Agrn Wif1 Erf Tmem278 Ptch2 Cntfr Sdk2 Tns3 Mvb12b Lgr4 Rflnb Kirrel1
Gadd45b Enpp1 Mycbp2 Aplp2 Chst11 Il17b Vcan Crispld1 Prkg1 Icam1 Ghr Ccn2 Moxd1 Emb Myo9a Nkrf Fbln2 Rai14 Ppp1r14c Igf1r Sema5a Slc13a1 Col4a5 Nalcn Lmo4

Down-regulated or lower (250):
1110059G10Rik, 4930523C07Rik, Abca6, Abca8a, Abca8b, Abca9, AC149090.1, Acot2, Actc1, Adam10, Adam12, Adam19, Adam23, Adam33, Adamts12, Adamts5, Adcyap1r1, Adgra2, Agr2, Agtr1a, AI607873, Amt, Angpt2, Apbb1ip, Apof,
Areg, Arg2, B4galt1, Bicc1, Bmp3, C1ra, C1s1, Capsl, Ccdc162, Ccdc80, Ccdc92, Cd164, Cd248, Cd34, Cd74, Cdc50b, Cdh11, Cdk19, Cep85l, Cfh, Cited1, Cmah, Col15a1, Col1a1, Col1a2,
Col24a1, Col3a1, Col5a3, Col6a2, Col6a3, Colec12, Coro1c, Cped1, Ctsk, Cutal, Dcn, Ddr2, Dglucy, Dipk1a, Dock10, Dpt, Dram2, Dtx4, Ebf2, Ecm2, Eeig2, Efemp1, Enpp2, Entpd7, Epha3,
Esr1, Exoc4, Fam228a, Fap, Fbxo22, Fgl2, Fn1, Foxa1, Frmpd4, G6pdx, Gbp2, Gdf10, Gfpt2, Gm11764, Gm12978, Gm16485, Gm7180, Gm9930, Gpnmb, Grem2, Gria1, Gsn, Gsta4, H1f0, H1f2,
Hacd4, Has1, Hc, Hdac8, Hipk2, Hoxc10, Hpcal1, Htra3, Ifi204, Ifi205, Ifi211, Ifitm1, Igf1, Igfbp4, Iigp1, Iigp1c, Inmt, Islr, Itih2, Itih5, Kcnh1, Kcnn3, Kcnt2, Kdr, Klf2,
Ktn1, Lama2, Ldhc, Limch1, Lox, Loxl1, Loxl2, Lpl, Lrrc15, Lrrc17, Lrrc8b, Lsmem1, Lum, Ly6a, Ly6c1, Ly6e, Map3k9, Marcks, Mboat1, Mcph1, Mfap4, Mfap5, Mlf1, Mmp19, Mmp3,
Ms4a4d, Mtmr7, Mxra8, Myof, Naalad2, Nav1, Nek6, Nek7, Nid1, Nova1, Nqo2, Nr1h5, Nrg4, Nrp1, Oasl2, Ogn, Or2y8, Osr2, Pcolce, Pdgfra, Pdgfrb, Penk, Pgr, Pkig, Pla1a,
Plek, Pls1, Podn, Podxl, Postn, Ppfibp2, Prdm6, Prdx6, Prkar2b, Prlr, Prtg, Psd3, Psmd14, Ptbp3, Ptprc, Rab27b, Rab31, Rab3ip, Rarres2, Rasef, Reg3g, Rev3l, Rgs3, Rin2, Runx1t1,
S1pr3, Samd5, Samsn1, Sbk2, Scg3, Serpinf1, Serping1, Sgms1, Shc4, Skap2, Slc12a2, Slc35f3, Slc38a1, Slc7a2, Slco2b1, Sort1, Sparcl1, Specc1, Spef2, Spon1, Srpx, Srpx2, Stc2, Svep1, Tbx3,
Tgfbi, Thbs2, Thbs4, Tlcd4, Tmeff2, Tmem158, Tmsb4x, Tnfaip6, Tnn, Tnxb, Trim24, Tspan1, Ttc6, Ttf1, Ube2q2, Usp18, Vmn1r65, Wfdc2, Xaf1, Zeb1, Zeb2, Zfhx3, Zfp664, Zfp97, Zfpm2
